# Valsartan-30 mg/kg in Corn Oil-Rat-Heart-1d

Organism: Rattus norvegicus
Source: Enrichr library DrugMatrix
Set type: genes differentially expressed in rat or human cells and tissues after a compound
Resource: https://ntp.niehs.nih.gov/drugmatrix/

Up-regulated or higher (314):
Acta2, Adra1b, Adra2b, Agl, Akr1a1, Alpk3, Ankrd9, Anxa5, Aoc3, Apobec1, Apoe, Arf5, Arhgap21, Asic3, Atp5f1a, Atp5mc3, Atp5mf, Banf1, Bap1, Baz1b, Bnip1, Bola1, Brd2, Bsg, Btbd8,
C1h11orf58, C1qa, C1qb, C1qc, Cabs1, Calcoco1, Ccn2, Cd36, Cep85, Cfl1, Cggbp1, Chchd3, Chrac1, Clic2, Clic5, Clu, Cmbl, Col6a1, Col6a3, Cope, Cops9, Copz1, Coq7, Cox14, Cox17,
Cox7b, Crat, Cryab, Cspg4, Csrp3, Ctdsp1, Cuta, Dapk1, Ddx1, Dennd4b, Dennd5a, Desi2, Dgcr6, Dhrs1, Dmac1, Dpf1, Dsp, Edf1, Eef2, Ehd2, Eif3h, Eif4ebp1, Eif4g2, Eln, Emc3,
Etfb, Exosc4, Fabp4, Fam111a, Fbxw5, Fech, Fgf9, Fgl2, Fh, Fhl2, Flna, Fmc1, Folr1, Fth1, Furin, Gadd45gip1, Gatad2b, Gda, Ghdc, Git2, Gnb1, Gng8, Gpc1, Gpihbp1, Gpx3,
Grpel1, Gsta2, Gstp1, Guk1, Hadhb, Hal, Hcfc1r1, Herpud1, Higd2a, Hopx, Hrc, Hspa8, Idh3a, Inha, Irf7, Isca2, Itga7, Itgb1bp2, Itm2c, Ivd, Jun, Katnbl1, Kcna2, Kcnk3, Khk,
Pnp, Kmt2b, Lamtor1, Ldhb, Lgals1, Lix1l, Lmcd1, Lmod2, LOC100910973, LOC685548, Lrp1, Lsp1, Lyz2, Map2k5, Map3k12, Mat2b, Mcrip2, Mfge8, Mfn1, Mgp, Mif, Mrpl9, Mrps16, Mrps5, Mybpc3,
Myh11, Myh9, Napg, Naxe, Ndufa10l1, Ndufa5, Ndufb8, Ndufs2, Ndufs7, Nedd4, Nedd8, Nipsnap1, Nisch, Nnt, Nop53, Npc2, Npm1, Nrbp2, Nsa2, Ntmt1, Nudt16l1, Numa1, Numb, Obscn, Orm1,
Oxa1l, P4ha2, Pabir1, Pcmtd2, Pcsk6, Pdk1, Pdlim3, Pdrg1, Penk, Perp, Pfdn1, Pfdn5, Phospho1, Phpt1, Pip5k1c, Pitpnm1, Plaat3, Plec, Plekhf1, Plxnb1, Pnrc2, Polr2c, Postn, Ppp1ca, Ppp1cc,
Ppp1r18, Prcc, Prdx1, Prdx2, Prph, Psma4, Psmb10, Psmb3, Psmb7, Psmc4, Psmd11, Psmd13, Psmd3, Psmd4, Psme1, Pth2r, Ptp4a3, Pts, Puf60, Rai14, Ran, Rangrf, Rapgef5, Rasl10b, Rbpms,
RGD1561181, Rhcg, Rnaset2, Rpl12, Rpl23, Rpl29, Rpl32, Rpl35a, Rpl39, Rps10, Rps11, Rps17, Rps19, Rps3a, Rps6, Rrad, Rrp7a, RT1-Da, Rtn2, S100a1, S100a4, S100a9, Sae1, Samm50, Sar1b,
Schip1, Scmh1, Scn7a, Scp2, Selenow, Septin2, Serping1, Sertad1, Sgta, Slc25a3, Slc7a9, Sln, Slpi, Sptbn1, Stmp1, Sult1e1, Sumo3, Sycn, Tagln, Tarbp2, Tcea3, Tceal9, Thbs4, Timm13, Timp2,
Timp4, Tln1, Tmem14c, Tmem212, Tmem223, Tmem256, Tmem38a, Tmem50a, Tnfrsf12a, Tnfsf12, Tnni3, Tp53i13, Tpm1, Tpm2, Tprg1l, Tpsb2, Trak2, Trappc2l, Trappc6a, Trip10, Trir, Txnip, Ubqln4, Ucp2, Unc119,
Uqcc2, Uqcrh, Usp2, Usp5, Vamp5, Vegfb, Vim, Vps29, Wbp2, Wdr45, Ybx1, Ypel3, Zfp36l2, Zfp418

Down-regulated or lower (286):
Dctn5, Pfkm, Efr3a, Ubl3, Atp5mc2, Selenop, Ldb3, Pla2g5, Plpp7, Btbd1, Atp5pb, Tnni3k, Mrps30, Rpl6, Acot13, Rtl8a, Kgd4, Ptcd3, Araf, Dnpep, Dstn, Lman1, Myadm, Fblim1, Phb2,
Nexn, Snrnp27, Glod5, Chst10, Ppp2r1b, Csde1, Timm21, Bpnt1, Trim72, Ankmy2, Cs, Hnrnpk, Vdac2, Zeb1, Luc7l2, Pacsin3, Dock9, Lamb2, Fhl1, Sert1, Ehd4, Cxxc5, Pacc1, Sparc, Apln,
Cavin1, Krcc1, Ybx3, Lage3, Dync1i2, Wdr1, Tceal8, Ptpn11, Cops2, Mrps23, Hmga2, Ttc1, Cd48, Dyrk2, Sub1, Ywhah, Dync1li2, Actr10, Aifm1, Cd74, Pcbp1, Ctsh, Adora3, Actn2, Gspt1,
Cavin3, Cpt2, Pmpca, Rbm18, Palm2akap2, Fyttd1, Egln1, Ahdc1, Sf3b2, Mrps9, Dlat, Fundc1, Ldha, Macrod1, Napa, Eif5b-ps1, Adprhl1, Rcan2, Dusp3, Ndufb10, Acsl1, Ankrd10, Ddx6, Tsc22d4, Acadm,
Atp5f1c, Rnase4, Plekhb2, Tcf4, Qki, Mag, Depp1, Ccnd2, Babam2, Ndufb5, Ccdc141, Myl3, Gfm1, Arid2, Ppp1cb, Arl2bp, Sdhd, Casq2, Anp32e, Aldh6a1, Swi5, Vegfa, Nfib, Acat1, Stau2,
Cdv3l1, Usp14, Mccc1, Stard7, Sod2, Hnrnpa1, Hibadh, Decr1, Pklr, Cops4, Rps20, Clpx, Mrpl41, Mcee, Tacr1, Ngdn, Sparcl1, Pecr, Popdc2, Trappc13, Chpt1, Plpbp, Hadh, Park7, Snx3,
Cul3, Plpp3, Tpt1, Ankrd13c, Smap2, Tspan3, C1qbp, Mrps35, Ube2j2, Baat, Adsl, Serbp1, Inhbe, Pgam1, Slc12a7, Mrpl16, Cpd, Mlip, Tubb4b, Cpt1b, Mims1, Tfrc, Atp5po, Nek9, Nploc4,
Marchf6, Psma1, Ccng1, Klhl41, Timm10, Hspe1, Dst, Sh3bgr, Pdk2, Vdac3, Rbm8a, Mtx2, Dcn, Ltap1, Ppp1r3c, Hprt1, Mdh2, Rps15, Rnf130, Arl6ip5, Immt, Tmod1, Rps8, Sorbs2, Nlgn2,
Sorbs1, Sdcbp, Mtmr2, Ckm, Rbbp7, Rpsa, Igfbp5, Alas2, Hspa5, Cycs, Sypl1, Gja1, Ciao2b, Zc3h15-ps3, Nrep, Inpp5a, Tomm22, Arf4, Esd, Lrrc4b, Acta1, Tspan12, Rab5if, Wdr13, Ltbp4,
Atp5mc1, Atp1b1, Ldhal1, Ndufb11, Tagln2, Alas1, Echs1, Mrfap1, Mphosph8, Ptgr2, Ppfibp1, Nme2, Secisbp2l, Alkbh3, Ola1, Ccz1, Cfap20, Tpm4, Hnrnpm, Apoo, Pdia3, Ccdc43, Acaa2, Tmem126a, Tsen34,
Cav1, Pnpla2, Mfn2, Serf2, Cr1l, Glul, Cdc50a, Mrpl27, Mef2a, Emc10, Retsat, Hmgn1, Pgk1, Dusp7, S100a16, Irf2bpl, Hrg, Cdc42, Hltf, Gbe1, Cox8b, Uba2, Ibsp, Spop, Lamb1,
Hk1, Uqcrc2, Bckdk, Acadl, Arl8b, Bzw2, Snw1, Rnpep, Tcp1, Ube2b, Zfand6
